Gene set: CRCGN008_HEPG2_24H:D22
Species: Homo sapiens
Database: Harmonizome dataset Carcinogenome Chemical Perturbation Carcinogenicity Signatures
Description: citral 5.07 um perturbation at 24 h in HEPG2 (Carcinogenome)
Set type: small molecule perturbation
Association: gene-small molecule perturbation associations by differential expression of gene following small molecule perturbation
Measurement: gene expression by L1000 assay

Increased expression (44):
- NOTCH1 (notch receptor 1)
- TERT (telomerase reverse transcriptase)
- STIMATE (STIM activating enhancer)
- RPP38 (ribonuclease P/MRP subunit p38)
- INPP4B (inositol polyphosphate-4-phosphatase type II B)
- NR1H2 (nuclear receptor subfamily 1 group H member 2)
- ABHD6 (abhydrolase domain containing 6, acylglycerol lipase)
- KCNK1 (potassium two pore domain channel subfamily K member 1)
- PEX11A (peroxisomal biogenesis factor 11 alpha)
- NUDT9 (nudix hydrolase 9)
- EGF (epidermal growth factor)
- PHKA1 (phosphorylase kinase regulatory subunit alpha 1)
- APBB2 (amyloid beta precursor protein binding family B member 2)
- TIAM1 (TIAM Rac1 associated GEF 1)
- CYCS (cytochrome c, somatic)
- CDCA4 (cell division cycle associated 4)
- CCNA1 (cyclin A1)
- TBP (TATA-box binding protein)
- SSBP2 (single stranded DNA binding protein 2)
- PAF1 (PAF1 component of Paf1/RNA polymerase II complex)
- IKBKE (inhibitor of nuclear factor kappa B kinase subunit epsilon)
- VPS33B (VPS33B late endosome and lysosome associated)
- MTMR6 (myotubularin related protein 6)
- PLSCR3 (phospholipid scramblase 3)
- CEP97 (centrosomal protein 97)
- NMU (neuromedin U)
- GTF2F2 (general transcription factor IIF subunit 2)
- KIF20A (kinesin family member 20A)
- NINJ1 (ninjurin 1)
- HSPA1A (heat shock protein family A (Hsp70) member 1A)
- C2CD3 (C2 domain containing 3 centriole elongation regulator)
- SPA17 (sperm autoantigenic protein 17)
- NUAK2 (NUAK family kinase 2)
- MCM9 (minichromosome maintenance 9 homologous recombination repair factor)
- CRTAP (cartilage associated protein)
- BPHL (biphenyl hydrolase like)
- SATB1 (SATB homeobox 1)
- HAUS6 (HAUS augmin like complex subunit 6)
- DDX10 (DEAD-box helicase 10)
- UFM1 (ubiquitin fold modifier 1)
- HEBP1 (heme binding protein 1)
- PIGP (phosphatidylinositol glycan anchor biosynthesis class P)
- MCUR1 (mitochondrial calcium uniporter regulator 1)
- SPATA7 (spermatogenesis associated 7)

Decreased expression (38):
TLCD3A, ZNF586, DHRS7, CD320, HAT1, DNAJA3, GNAS, PSMB10, CCNB1, CDC25B, MTA1, WASHC4, SNX11, MS4A1, CHIC2, NEK7, CASP7, TXNDC9, PURA, ZNF783, ZNF587, GNG11, SMAGP, HLA-A, DNAJC15,
RCN1, LOC128031832, HMBOX1, RIPOR2, SIAH2, HGFAC, ADAMTS1, SYNGAP1, TAOK1, OSBPL8, ZNF500, ZNF419, MPPE1
